Organism: Homo sapiens
Source: Enrichr library MCF7 Perturbations from GEO
Set type: genes differentially expressed in MCF7 cells after a perturbation
Resource: http://www.ncbi.nlm.nih.gov/geo/

Up-regulated or higher (311):
ABRACL, ACKR3, ACTL6A, ADI1, AGR3, AKR1C2, AKR1C3, AMZ2, ANLN, APEX1, APPBP2, ARPC1B, ARPC3, ATP5F1E, ATP5MC1, ATP5MC3, ATP5ME, ATP5PB, ATP5PF, ATP5PO, ATP6AP2, ATP6V1A, B2M, B3GALNT1, BAG3,
BCAS2, BEX3, BLVRB, BOD1, BRIP1, BRK1, BTF3, BZW1, C12orf75, C1QBP, C2orf69, CA2, CAPZA1, CAV1, CBX1, CBX3, CCDC47, CCNG1, CCT8, CD164, CD24, CD9, CEP15, CETN3, CHMP5,
CMC1, CMPK1, CNIH1, COMMD8, COPS3, COX16, COX6C, COX7A2, COX7C, COXFA4, CREG1, CSDE1, CSTA, DBF4, DCAF6, DCPH1, DDX5, DECR1, DEK, DKK1, DLD, DPM1, EBAG9, EEF1B2, EEIG2,
EID1, EIF1AX, EIF2A, EIF3E, EIF3H, EIF3M, EIF4A3, EPCAM, ERH, ERP29, FAM162A, FBL, FMR1, FTH1P5, GATA3, GCA, GCSHP5, GGCT, GLA, GMFB, GON7, GPX4, GSTM3, H1-2, H2AZ1,
H2BC12, H3-3B, H4C11, H4C3, HACD3, HDAC1, HLA-DRB1, HMCN1, HMGB1, HMGN1, HMGN3, HNRNPA1L2, HNRNPA2B1, HNRNPC, HNRNPH1, HNRNPR, HSPA8, HSPE1, IARS1, IER3, IFT25, INTS13, ISCU, ISOC1, ITGAE,
KCTD3, KPNA2, KPNB1, LDHA, LMBR1, LMNB1, LOC728825, LRP11, LSM5, LXN, MAL2, MALAT1, MANSC1, MAPK1IP1L, MCM6, MICU2, MIF, MIR1244-3, MIR21, MORF4L2, MRPL24, MRPL3, MRPL50, MRPS21, MT-CO1,
MT-CO3, MT-ND4, MTERF3, MTIF2, MYL6, NAA50, NACA, NAF1, NAP1L1, NCKAP1, NDUFA1, NDUFA5, NECAB1, NEDD1, NEDD8, NHERF1, NIT2, NMD3, NORAD, NPY1R, NQO1, NR2F2, NRAS, NRIP1, NUCKS1,
NUCLEOLIN, NUDT19, OLA1, ORC6, OTUD6B, PABPC3, PARD6B, PCNA, PDCL3P4, PFDN4, PFN2, PKIB, POLR3GL, POMP, PPA1, PPIA, PPT1, PRDX1, PSMA1, PSMA4, PSMA6, PSMB1, PSMC1, PSMC6, PSME2,
PSMG1, PTMAP5, PTP4A1, RACGAP1, RAD21, RAN, RAP2C, RBM3, RHOBTB3, RNF11, RPL11, RPL17, RPL22, RPL36AL, RPL38, RPL4, RPL5, RPL6, RPL7, RPL7A, RPL7L1, RPL9, RPS11, RPS12, RPS14P3,
RPS20, RPS25, RPS26, RPS27A, RPS3, RPS4X, RPS6KB1, RPS8, RPS9, RUMY4, RXRA, SCOC, SCP2, SEC23B, SELENOF, SEM1, SEMA3C, SETP4, SH3BGRL, SH3BP5, SLC27A6, SLC35A1, SLC38A1, SLC39A6, SMAP1,
SMG1P5, SMIM15, SMN2, SMS, SNHG19, SNHG6, SNRPB2, SNRPE, SNRPF, SOCS2, SOD1, SOX2, SRP19, SRSF11, SSB, SSR1, SSR4, STC2, STRA13, SUMO2, SUMO4, TATDN1, TCEAL1, TCEAL4, TFF1,
THAP12, THOC7, TMBIM4, TMEM14A, TMEM14C, TMEM167A, TMEM184C, TMEM205, TMEM64, TMX1, TOB1, TOMM7, TOP2B, TPBG, TPRKB, TRIM37, TRMT5, TSPAN13, TXN, UBA2, UBB, UBC, UBE4A, UBP1, UHRF1,
USP32P2, WWP1, XBP1, XPOT, YWHAG, ZDHHC20, ZMPSTE24, ZNF217, ZNG1A, ZNG1F, ZWINT

Down-regulated or lower (289):
DANCR PSMG2 TUBA1C MT2A RPL12 TACSTD2 SRP9 NPTN TUBB3 IER5L FDFT1 CCT3 NUP85 UBA52 G6PD HSPA1B JUND CCT2 ATP6AP1 RPS19 MLEC UBE2S RPL21 BRD2 LGALS3
PPP1CC SNX17 FXYD3 TBCB ACTB UBE2N KRT80 CFL1 DYNC1I2 AHSA1 ARL6IP1 HSBP1 RNASEH2A MYL12A NDUFA13 SFN SPINT2 RPL41 TK1 TAX1BP3 GDF15 TUBA1A HPCAL1 CD81 MANF
MYC MYL12B GPRC5A NAA10 S100P RPL27A LASP1 S100A10 AMOTL2 MORF4L1 AHCY PSMC4 S100A16 NBPF15 PPIB ZFAND2A MAP1LC3B CDK2AP1 MKNK2 CIAO2B PRPF8 LUZP6 EMC8 POLR2G ATP5MK
SNRPB PPP2CB S100A11 MT-ND3 CDC20 RPL23A MT1X BCAS3 RAC1 ANAPC11 POLR2K DPYSL2 CDC26 SERPINH1 SLC25A3 RPN1 FAU KLF4 BOLA2 NOP10 ENOPH1 TKT SDC4 PRSS23 RPL37A
SCD DUSP4 CXXC5 CD63 LEO1 PDIA4 ATXN7L3B CALM2 SOX4 FTSJ3 TMSB4X LGALS1 GYG1 MGP CYP1B1 NDUFV3 PTTG1IP DDX39A TUBG1 YBX1 TST UBE2E3 TUBA1B MGLL RPL32
TGFBI IER2 HNRNPA1 ATP5F1B NET1 DUT LCMT1 PSMB5 CRELD2 RPL35 TIMP1 SLC35B1 SNRPG GARS1 DYNLL1 DUSP1 JTB PGAM1 PSMB4 MYD88 CXCL12 UQCRQ EIF1 VBP1 EEF1A2
CAPNS1 LSR TSEN34 MCM7 RAB31 RTN4 AUP1 SNRNP25 PCBP1 FTL VDAC2 SLC7A5 AMIGO2 MT-CO2 CCND1 CLIC3 HSPA5 SAPCD2 RPL27 NDUFS5 RPL15 NGRN ST6GALNAC2 TUBB4B PEDS1
ASS1 ERRFI1 DYNLT3 RHOC SERINC5 RAB5A SCRIB YTHDF1 EIF5A SMNDC1 ARF5 GABARAP TMSB10 JPT1 SAT1 HSPH1 JUP IER5 CEBPB TRMT112 EGR3 RPS18 SLIRP COX6A1 AREG
PSMG3 EEF1A1 PPP1CA PKM ITGB1 STUB1 CSNK2B RACK1 LPCAT1 DDB1 CSTB DNAJB1 GLUL MAT2B ACLY CYFIP1 ALYREF CDKN1A HSP90AB1 ATF4 CUTA CAP1 PMEPA1 FTH1 BANF1
HSPB1 ATP6V0D1 TFRC PAPSS2 ANXA2P2 HSPA1A PABPC1 UQCRC1 MARCKSL1 PPIC SNX3 TNFRSF12A SAC3D1 C19orf53 SEC13 ID2 CHCHD2 TUBB KIAA1191 RAB5IF TMA7 SERPINA3 RPL13AP6 ID1 ID3
PTGES3 LAPTM4A ADRM1 PPP4C ARPC1A PRR13 MT-ND2 ATP6V0B H2BC21 CCT7 CS INSIG1 LITAF TUFM CELSR2 KRT6A EMP2 NME1 EEF1G RHOD POLR2J STRAP POM121C RAP1B RND3
ANXA2 IDI1 NBPF14 TAGLN2 STAU1 CDC37 DHCR7 MDH2 SEMA4C TIMP3 PEBP1 ARF4 PUF60 CCN5

Gene list: MAP2K7 siRNA 96 hrs GSE53668 mcf7:301
Study: GSE53668
